Organism: Homo sapiens
Source: Harmonizome dataset LINCS L1000 CMAP Signatures of Differentially Expressed Genes for Small Molecules
Set type: small molecule perturbation
Association: gene-small molecule associations by differential expression of gene following small molecule perturbation
Measurement: gene expression by L1000 assay

Increased expression (24):
IL6R, HLA-DPA1, IRF1, SNAI2, PLIN2, CHAC1, NVL, ADM, MME, IDO1, DEPP1, FBN2, NPIPB3, RNF24, 1060P11.3, ATP8B1, PAEP, IGFBP5, ZNF512B, LPIN1, ATF3, RGCC, DIPK1A, CXCL10

Decreased expression (33):
AKR1C3 ID1 EPS8 SOX9 PIK3R1 TPD52L1 WSB2 BUD23 FKBP10 CD320 S100A9 RAD23B IGFBP4 CYP1B1 NQO1 SLC27A2 UGCG MGP E2F2 GATA2 SERPINA1 TGFBI SORD PSMB8 TGFBR2
VAMP8 PLAC8 TFF1 SIDT2 TM4SF1 AKR1C2 ARID4B TGM2

Gene set: BRD-K55473186_-666_HT29_6.0_h_10.0_um
